GABRG1 knockdown 96h PC3
Homo sapiens, Enrichr library L1000 Kinase and GPCR Perturbations

Set type: genes differentially expressed after knockdown, knockout, mutation or overexpression of the named gene
Resource: https://clue.io/

Up-regulated or higher (300):
AAAS, ABCC8, ACKR5, ACOX1, ACTN2, ADRA2A, AKAP4, ALMS1, ALPK3, ALX4, ANKRD12, ANKS1B, AOC4P, APC, ARHGEF12, ARMC7, ARSF, ASMTL-AS1, ATP5PO, ATXN2L, B3GALT2, B3GNT4, BICDL1, C1QBP, C1QTNF3,
C22orf31, C3orf18, CA1, CA5BP1, CACNA1D, CACTIN, CALCB, CALHM2, CBR4, CCAR2, CCDC85B, CCNT2, CCT8L2, CD300C, CDH15, CDH22, CDK5R2, CDY1, CES1P1, CFAP70, CHIA, CHRNA10, CITED1, CLDN15, CLTB,
CNKSR2, CNNM1, CNOT8, COPG2IT1, CSTA, CTAGE1, CTSW, CXCR6, DDI2, DGCR5, DHX8, DKKL1, DOCK5, DUS1L, DUS4L, DYRK1A, EEF1A1, EEF2, EIF3F, EIF4A1, ELAC1, ELAC2, ETV6, EXOSC1, EXTL3,
EYA2, FADS3, FAM184A, FASLG, FBXW11, FDXR, FGF13, FNTA, FOXL2, FUT2, FZR1, GABPB1-IT1, GADD45B, GDF5, GIP, GLI1, GNA15, GON4L, GPD2, GPR137, GPR85, GRIK5, GSC2, GSK3A, H2AJ,
H2BC11, HAAO, HACL2, HEG1, HERC6, HEXIM1, HHAT, HNRNPA1, HOXA5, HPSE2, HSD17B7, HTR7, HYDIN, ID2B, IFIH1, IFNA5, IFNA7, IGF2-AS, IGLV4-60, IGLV6-57, INHBE, IQSEC3, KANSL3, KAT5, KCNB1,
KCNV1, KDM5A, KEAP1, KIAA0319, KIF5C, KIR2DL3, KIR3DL1, KLHL1, KLHL11, KNL1, KNTC1, KRIT1, KRTAP9-9, LCN1, LGALS8, LIN37, LINC00588, LINC01711, LINC02249, LINC03124, LOC202181, LOC389906, LOC646934, LOC647070, LOC79999,
LRCH1, LSR, MACROH2A2, MAD1L1, MAGEB4, MAP2K5, MAP3K12, MAPK11, MECP2, MED25, MEF2A, MIA2, MTMR14, MUC1, MXD4, MYH6, MYRIP, NBR2, NDUFAF7, NEK1, NELFB, NGB, NKX2-5, NMNAT2, NPFFR1,
NPPA, NR2F1, NR3C1, OMP, OR7C1, OR7E24, PAK1, PAK1IP1, PARP3, PCDHB12, PCDHGA11, PCDHGA3, PCYT1B, PDCD1, PDX1, PEBP1, PELP1, PEX11A, PFKL, PHF24, PHF7, PHF8, PHGDH, PHYHIP, PIN4,
PITPNA, PIWIL1, PML, PMS2P2, POLR1F, POLR2A, POLRMT, POU6F1, PPARA, PPFIA1, PPP1R11, PREB, PREPL, PRF1, PRIM2, PRKAA2, PRKACG, PRKCQ, PRR3, PRRC2A, PSD, PSMB2, PSMG2, R3HDM1, RBP3,
REPS1, RGS12, RNF167, RORB, RPL37, RPS15, RPS2, RPS28, RRP1, RTL8A, RXRB, SAP30L-AS1, SEMA3D, SEMA7A, SENP3, SFTPB, SH2B1, SH3BP1, SIAH1, SLC24A1, SLC2A1, SLC35E2A, SLCO1C1, SNRPN, SP1,
SPTLC3, SSTR1, STAB2, STAG3L1, STUM, STX1A, SV2B, TAF6L, TAF7L, TBC1D17, TBX4, TCF4, TEX12, TEX13B, TMEM243, TMPRSS11E, TMSB15A, TNFSF12, TNNT2, TRGV5, TRIM29, TSR1, TTLL3, TUBA8, UBC,
UBXN1, UPF3A, URGCP, URI1, USH2A, WDR33, WRAP73, XCR1, XYLB, YAP1, YPEL1, ZBTB33, ZBTB7A, ZCCHC8, ZFP69B, ZFTRAF1, ZNF142, ZNF175, ZNF280B, ZNF350, ZNF407, ZNF667, ZNF696, ZNF814, ZNHIT2

Down-regulated or lower (300):
AAGAB, ABCG5, ACACA, ACHE, ACKR2, ACR, AHNAK, ALG12, ALX3, ANKRD7, ANXA2P1, AOC2, APBB1, ARFGEF2, ARVCF, ASB1, ASMT, ATP1B1, ATP5MG, B9D2, BCAS4, BIRC5, BLCAP, BMAL2, BMP6,
BTBD7, BTNL2, C13ORF41, C16orf95, C5AR2, CARS1, CAV3, CCDC28B, CCDC33, CCDC70, CCDC88A, CCNB1, CD80, CEACAM3, CEP152, CEP63, CERK, CFHR5, CGA, CHD4, CHST10, CIB2, CISD1, CLCN5, CMAHP,
CMKLR1, CNMD, COPA, CPN1, CRCP, CSNK1G2, CYP2R1, CYP7B1, DARS2, DDX21, DEPP1, DERA, DGCR11, DHTKD1, DHX15, DNAJB12, DPP3, DTYMK, DYNC2LI1, E2F3, E2F5, ECE2, EDDM3A, EEF1G, EFHC1,
EN2, EPS8, ERCC8, EXOC6B, F2RL3, FAM110D, FANCA, FASTK, FAT1, FIP1L1, FOXA1, FUT7, GABARAPL2, GABRG3, GABRR1, GDNF, GFER, GFI1B, GFPT2, GGTLC1, GJA8, GLIPR1, GNAT3, GOLIM4, GPATCH4,
GPLD1, GSTT4, GTF3C4, GTPBP1, GUCA1B, GUSB, H2AC13, H2BC4, HBQ1, HCRT, HCRTR1, HDAC3, HEXA-AS1, HFE, HLA-DMB, HLA-F-AS1, HMG20B, HOXA3, HOXB3, ICA1, IFNA4, IL17RC, IL2, IL20RA, IL36G,
IL36RN, IL5, INVS, KANK3, KCNA2, KCNK13, KDM4B, KIF18B, KIF2A, KL, KLF8, KLHL18, KPNA3, KSR1, KXD1, LDHAL6B, LINC01558, LLPH, LMX1B, LOC100093698, LOC100506571, LONP1, LRRC19, LRRC23, LRRN2,
LYPLA2, MACF1, MAD2L1, MAPRE3, MCC, MELTF, METTL5, MLN, MPZL1, MRPL33, MRTFA, MSRB1, MTNR1B, MUC3A, MYDGF, MYF6, MYL7, NAGLU, NBEA, NEK2, NHERF4, NKIRAS2, NMRK2, NOL10, NOL11,
NOX3, NPEPL1, NR1I3, NR2C1, NRDE2, NRL, NSL1, NUDT7, OCEL1, OCLM, OPRM1, OR2H2, OSGIN1, PACC1, PANK3, PAQR4, PC, PDCD6IP, PDHB, PER1, PHOX2B, PIGZ, PIN1, PLA2G3, PLAGL2,
PLEK, PLS1, POLR3F, POU3F3, PPIA, PPIL2, PPP1R3A, PPP2R1B, PPP2R3C, PRKAG2, PRKCE, PRPF6, PRRG2, PRSS8, PSEN2, PSMD5, PSME2, PTPN14, PTPRM, PURG, PVT1, PYCARD, RAD50, RAD51, RAMP2,
RANBP2, RECQL5, RHBDD3, RPL32, RPL39, RPL3L, RPS12, RPS18, RPS29, RREB1, RSL24D1, RSU1, SC5D, SCAMP3, SCLY, SCNM1, SCRG1, SEMA4G, SETD6, SLC12A4, SLC26A10P, SLC29A2, SLC35A1, SLC35F5, SLC5A1,
SLC66A1, SNAPC4, SOX30, SPATA31C2, SPTLC1, ST3GAL2, TAF9, TAL1, TAS2R7, TBC1D13, TBC1D29P, TCF3, TCP10L3, TEX11, TEX28, TFPI2, THOC6, TIMM9, TLCD3A, TMC6, TMEM127, TMEM143, TMEM14B, TMEM161A, TMEM223,
TMEM50B, TNFRSF10D, TNK2, TP53AIP1, TPT1P8, TRIM68, TRPM1, TTC1, TTTY2, UGT2B15, ULK4, UNKL, WASHC3, WRNIP1, WWC3, YEATS4, YTHDF3, ZC2HC1C, ZC3H7B, ZKSCAN1, ZNF174, ZNF215, ZNF221, ZNF507, ZNF646
